Organism: Homo sapiens
Source: Enrichr library LINCS L1000 Chem Pert
Set type: genes differentially expressed after treatment with a drug or compound
Resource: https://clue.io/

Up-regulated or higher (73):
- ABCA5 (ATP binding cassette subfamily A member 5)
- ABCA6 (ATP binding cassette subfamily A member 6)
- ABCC8 (ATP binding cassette subfamily C member 8)
- ALDH7A1 (aldehyde dehydrogenase 7 family member A1)
- AOX1 (aldehyde oxidase 1)
- ARHGAP19 (Rho GTPase activating protein 19)
- BIRC5 (baculoviral IAP repeat containing 5)
- BRD3OS (BRD3 opposite strand)
- CCL5 (C-C motif chemokine ligand 5)
- CCND2 (cyclin D2)
- CCR9 (C-C motif chemokine receptor 9)
- CDH3 (cadherin 3)
- CHAC1 (ChaC glutathione specific gamma-glutamylcyclotransferase 1)
- CTSB (cathepsin B)
- CYP2R1 (cytochrome P450 family 2 subfamily R member 1)
- DDX31 (DEAD-box helicase 31)
- DPY19L2P2 (DPY19L2 pseudogene 2)
- EHMT1 (euchromatic histone lysine methyltransferase 1)
- ENTREP3 (endosomal transmembrane epsin interactor 3)
- FOXM1 (forkhead box M1)
- FUBP1 (far upstream element binding protein 1)
- GFRA3 (GDNF family receptor alpha 3)
- GMFB (glia maturation factor beta)
- GRIK1 (glutamate ionotropic receptor kainate type subunit 1)
- GYG2 (glycogenin 2)
- GYS1 (glycogen synthase 1)
- H2BC8 (H2B clustered histone 8)
- IL27RA (interleukin 27 receptor subunit alpha)
- INTS9 (integrator complex subunit 9)
- IPO9 (importin 9)
- ITGA4 (integrin subunit alpha 4)
- ITGB1BP1 (integrin subunit beta 1 binding protein 1)
- IVD (isovaleryl-CoA dehydrogenase)
- JMJD7 (jumonji domain containing 7)
- KBTBD11 (kelch repeat and BTB domain containing 11)
- KCNK5 (potassium two pore domain channel subfamily K member 5)
- KLHL9 (kelch like family member 9)
- L1CAM (L1 cell adhesion molecule)
- MARS1 (methionyl-tRNA synthetase 1)
- MLEC (malectin)
- NPDC1 (neural proliferation, differentiation and control 1)
- NPHS1 (NPHS1 adhesion molecule, nephrin)
- NRXN2 (neurexin 2)
- PARD3 (par-3 family cell polarity regulator)
- PGAM1 (phosphoglycerate mutase 1)
- POLR1HASP (POLR1H antisense, pseudogene)
- PPP1CA (protein phosphatase 1 catalytic subunit alpha)
- PPP1R14B (protein phosphatase 1 regulatory inhibitor subunit 14B)
- PRKX (protein kinase cAMP-dependent X-linked catalytic subunit)
- PSG3 (pregnancy specific beta-1-glycoprotein 3)
- PTPN21 (protein tyrosine phosphatase non-receptor type 21)
- PWP1 (PWP1 homolog, endonuclein)
- RABEPK (Rab9 effector protein with kelch motifs)
- RAD50 (RAD50 double strand break repair protein)
- SLC27A3 (solute carrier family 27 member 3)
- SOX11 (SRY-box transcription factor 11)
- SULT1E1 (sulfotransferase family 1E member 1)
- TBC1D1 (TBC1 domain family member 1)
- TJAP1 (tight junction associated protein 1)
- TLK1 (tousled like kinase 1)
- TM2D3 (TM2 domain containing 3)
- TM9SF1 (transmembrane 9 superfamily member 1)
- TOX4 (TOX high mobility group box family member 4)
- UBR7 (ubiquitin protein ligase E3 component n-recognin 7)
- ZKSCAN5 (zinc finger with KRAB and SCAN domains 5)
- ZNF783 (zinc finger protein 783)
- ZNF839 (zinc finger protein 839)
- ZNF84 (zinc finger protein 84)
- ZNF93 (zinc finger protein 93)
- ZNRF4 (zinc and ring finger 4)
- ZP2 (zona pellucida glycoprotein 2)
- ZSCAN12 (zinc finger and SCAN domain containing 12)
- ZYX (zyxin)

Down-regulated or lower (47):
- ACSF2 (acyl-CoA synthetase family member 2)
- ACYP2 (acylphosphatase 2)
- ADCY2 (adenylate cyclase 2)
- AHNAK (AHNAK nucleoprotein)
- ANKRA2 (ankyrin repeat family A member 2)
- AP3D1 (adaptor related protein complex 3 subunit delta 1)
- ARFIP1 (ARF interacting protein 1)
- ARHGAP35 (Rho GTPase activating protein 35)
- ASAP3 (ArfGAP with SH3 domain, ankyrin repeat and PH domain 3)
- ATF7IP (activating transcription factor 7 interacting protein)
- ATG3 (autophagy related 3)
- ATP5PO (ATP synthase peripheral stalk subunit OSCP)
- ATXN7L1 (ataxin 7 like 1)
- BTBD3 (BTB domain containing 3)
- CADM4 (cell adhesion molecule 4)
- CALR (calreticulin)
- CCDC81 (coiled-coil domain containing 81)
- CEBPE (CCAAT enhancer binding protein epsilon)
- CEP85 (centrosomal protein 85)
- CGRRF1 (cell growth regulator with ring finger domain 1)
- CHN2 (chimerin 2)
- CHPF2 (chondroitin polymerizing factor 2)
- CLDN7 (claudin 7)
- CLNS1A (chloride nucleotide-sensitive channel 1A)
- CSNK1A1 (casein kinase 1 alpha 1)
- DHX29 (DExH-box helicase 29)
- DIMT1 (DIM1 rRNA methyltransferase and ribosome maturation factor)
- DKC1 (dyskerin pseudouridine synthase 1)
- DLG3 (discs large MAGUK scaffold protein 3)
- DNAJC1 (DnaJ heat shock protein family (Hsp40) member C1)
- DNASE1L1 (deoxyribonuclease 1 like 1)
- DPT (dermatopontin)
- DUSP10 (dual specificity phosphatase 10)
- ESR1 (estrogen receptor 1)
- ETV5 (ETS variant transcription factor 5)
- FBXW10B (F-box and WD repeat domain containing 10B)
- FEZ2 (fasciculation and elongation protein zeta 2)
- IKBKE (inhibitor of nuclear factor kappa B kinase subunit epsilon)
- KYAT3 (kynurenine aminotransferase 3)
- LRCH1 (leucine rich repeats and calponin homology domain containing 1)
- NALF2 (NALCN channel auxiliary factor 2)
- PPP1R17 (protein phosphatase 1 regulatory subunit 17)
- RALBP1 (ralA binding protein 1)
- RFC2 (replication factor C subunit 2)
- SEC22B (SEC22 homolog B, vesicle trafficking protein)
- STK10 (serine/threonine kinase 10)
- SZRD1 (SUZ RNA binding domain containing 1)

Gene list: CPC009 HA1E 6H-citalopram hydrobromide-10.0
